Organism: Mus musculus
Source: Enrichr library HDSigDB Mouse 2021
Set type: gene signatures collected for Huntington's disease research
Resource: https://www.hdinhd.org/

Genes (254):
Afdn, Klf9, Pigc, Ssbp3, Cgrrf1, Dlat, Rasa2, Nav3, Usp7, Zbtb14, Ttpal, Chd4, Eif4g3, Gbf1, Atraid, Pkp4, Mgp, Ccdc50, Herpud2, Map4k5, Stx3, Ndfip1, Bbx, Celf4, Spen,
Ap5m1, Dnajc21, Napb, Cldn5, B3galt1, Castor2, Gng13, Ist1, Arf5, Ino80c, Sord, Prkd3, Fbxo9, Mef2a, Cntnap2, Tnfaip1, Ddah1, Slc12a2, Ywhab, Rab6b, Kantr, Itm2a, Sh3bp5, Fut9, S100b,
Trmt1l, Zc3h11a, Dnm3, Tmem65, Rap1b, Shisal1, Atxn7l3b, Cox5b, Cend1, Ykt6, Rabac1, Zwint, Ppp2r3a, Srfbp1, Chfr, Soat1, Syn2, Cited2, Lin7b, Ttc19, Map3k7, Tlcd1, Wdfy1, Banf1, Plekhj1,
Ufc1, Actn4, Cops9, Syne1, Dnajc27, Nova1, Prpf18, Nav1, Mblac2, Plxdc1, Arglu1, Rex1bd, Gdpd1, Pnp, Exosc4, Yipf4, St3gal4, Atf4, Ptges2, Phf8, Asb1, Wipi1, Gmps, Pik3ca, Srsf2,
Chic2, Pmepa1, Kcnip1, Ube2d3, Mrpl54, Prom1, Mindy2, Zfand2a, Fundc2, Brd1, Plekha3, Dusp8, Mcoln1, Ptprt, Washc4, Rasgef1a, Atp8a1, Pbx1, Mapt, Cdk7, Per3, Syt7, Mrpl20, Ogfrl1, Yipf1,
Snapin, Tmem68, Sbsn, Dync2h1, Smg1, Tiparp, Rac1, Ift20, Plcb1, Sptbn1, Zc3h15, Dynlt3, Dhx36, Coa3, Sp4, Ubxn2a, Cops6, Hdgf, Abce1, Casp2, Abhd5, Pip4k2a, Med20, Itga6, Sod1,
Klf6, Ssh2, Mtmr4, Hgsnat, Tmtc2, Gna13, Pafah1b1, Cerk, Gsk3b, Tagap, Lmbrd1, Gsr, Ccnt2, Slc37a4, Nudt19, Slc5a3, Kctd20, Celf2, Ndufa6, Ttc9c, Praf2, Degs1l, Elovl4, Rnf149, Prpf4b,
Scn8a, Sf3b5, Rab14, Srp72, Pitpnc1, Thoc3, G6pc3, Wdr33, Ccndbp1, Bmpr2, Smim10l1, Atox1, Srpk2, Pank1, Tmem234, Snrk, Kif5c, Rgs5, Kctd9, Slu7, Cadm1, Thoc2l, Pdpk1, Galnt2, Phf20,
Jkamp, Zfand5, Cramp1, Mrpl58, Kcnc3, Cndp2, Capza2, Miga1, Hmgb1, Efr3a, Gfra4, Borcs7, Btbd8, Sfxn1, Pdha1, Atg2b, Zbtb4, Ldah, Hdhd2, Cnot6l, Dnajc19, Cpne3, Ufm1, Cdhr1, Pcdhb3,
Scaf11, Ro60, Prr18, Herpud1, Wdfy3, Myo10, Deaf1, Stox2, Maoa, Smarca2, Slitrk5, Cdkn1b, Ank3, Ppargc1b, Camsap1, Nr2c2, Mycbp2, Vps39, Dmac1, Pacsin1, Dip2a, Serbp1, Mrpl41, Zfta, Jakmip2,
Rdx, Ddx46, Hsbp1, Susd6

Gene set: Genes Down-Regulated In Expression In Striatum From 10 Wk HdhQ111 HD Mice GSE19780
Study: GSE19780
